Organism: Homo sapiens
Source: Enrichr library Sciplex Drug Perturbation Signatures 2025
Set type: genes differentially expressed after treatment with a drug or compound
Resource: https://jaspar.elixir.no/

Up-regulated or higher (498):
ABCC1, ABCC2, ABHD12, ABHD3, ACLY, ACTN4, ACTR6, ACVR1, AEBP2, AFDN, AFF4, AHCTF1, AHI1, AKAP12, AKAP13, AKAP9, AKR1C1, ALDH1A1, ALG12, ALPK2, ANKRD11, ANKRD18A, ANXA1, ANXA4, AREL1,
ARFGEF2, ARHGAP12, ARHGAP21, ARHGAP24, ARHGAP32, ARIH1, ARL4C, ARL6IP1, ARL6IP5, ARPC1B, ARRB1, ASCC3, ASH1L, ASPH, ASPM, ATF7IP, ATG7, ATP1B1, ATP1B3, ATP2A2, ATP6V0A2, ATXN10, BAG3, BAZ1B, BAZ2B,
BDP1, BLTP1, BLTP3B, BMS1, BRD4, BSG, BTBD7, BTN3A3, CA12, CAAP1, CALM1, CAMK2D, CANX, CAPRIN1, CAVIN1, CCND1, CCNI, CD109, CD63, CDC27, CDC42EP4, CDK12, CDK17, CEACAM6, CEMIP2,
CENPB, CENPE, CEP128, CFDP1, CHCHD3, CHD1, CHD4, CHMP2A, CHPT1, CKAP4, CLASP1, CLASP2, CLIP1, CLMN, CLTC, CLU, CMIP, CMTM8, CNIH1, CNNM4, COG5, COL4A4, COP1, CPEB4, CPSF2,
CRTC1, CSNK1A1, CSNK1G1, CUEDC1, CUL3, CUX1, CYP4F3, CYTH1, DAB2IP, DCLK2, DDX39B, DERA, DHDDS, DIAPH2, DLG1, DMXL2, DNM3, DNMT1, DPP9, DSG2, DST, DSTN, DUS2, DUSP16, DUSP4,
DZIP3, EBF1, EDEM2, EGFR, EGLN1, EIF3A, EIF3L, ELF3, ELL2, ENOX2, EPB41, EPC1, EPS15L1, ESYT2, EVI5, FAM219A, FAM81A, FANCC, FANCD2, FBXO28, FDPS, FDXR, FHIP2A, FLNA, FLNB,
FNBP4, FOXC1, FOXRED2, GBE1, GCLC, GCLM, GDF15, GDI2, GLIS3, GMDS, GNB1, GOLGA4, GOLGB1, GPAT3, GPBP1, GPHN, GPRIN3, GRAMD1B, GULP1, HACD3, HDAC4, HDLBP, HECTD1, HERC4, HFE,
HGD, HNF1B, HNRNPA2B1, HNRNPD, HNRNPU, HNRNPUL1, HSD17B14, HSP90AA1, HSP90AB1, HSP90B1, HSPA1A, HSPA8, HSPBP1, HSPD1, HSPG2, HSPH1, IBTK, IGFBP4, IL17RA, IMMP2L, INTS1, INTS6, IPO7, ITGA6, ITGB1,
ITGB5, KANSL1, KDM6A, KIAA0319, KIAA1549, KIF18A, KIF1B, KIF2C, KLF3, KMT2C, KMT2E, KPNB1, KRT18, KSR1, LANCL2, LARGE1, LDAH, LDHA, LDHB, LDHD, LIMD1, LRP6, LRRC41, LRSAM1, LSM14A,
LTBP3, LTN1, LYPLA1, MACF1, MACROH2A1, MAML2, MAP2K2, MAP4K4, MAP4K5, MAP7, MARCHF7, MARK2, MARK3, MAST2, MB21D2, MBNL1, MBTD1, MCM3AP, MDM2, MED13, MEGF8, MEGF9, METTL16, MIA2, MIB1,
MKRN1, MLLT10, MPRIP, MRPL20, MRPS25, MRTFA, MRTFB, MSI2, MTDH, MUSK, MYCBP2, MYH9, MYO10, MYO1E, N4BP1, N4BP2L2, NAT8, NBEA, NCBP3, NCKAP5, NCOA1, NCOA6, NDUFAF6, NECTIN2, NEDD4L,
NFE2L1, NFIB, NIPBL, NOL8, NOTCH3, NPEPPS, NPM1, NR3C1, NR5A2, NRCAM, NRIP1, NUCKS1, NXPE3, OCIAD1, OPHN1, ORC4, OST4, OSTC, PABPC1, PACS1, PAIP1, PALS2, PARD3, PARD6B, PARPBP,
PBX1, PBX3, PCLO, PCYOX1, PDE10A, PDE4D, PDE7A, PDE8B, PDGFD, PDS5B, PDZD8, PFKP, PHF21A, PHGDH, PHLPP1, PI4KA, PICALM, PIR, PKM, PLCE1, PLOD1, PLPP1, PNISR, POGZ, POLK,
PPHLN1, PPM1G, PPP1R12A, PPP1R12B, PPP5C, PPP6R3, PRKAG2, PRKDC, PRPF38B, PRPF40A, PRTFDC1, PSMA7, PSMD2, PSMD5, PTBP2, PTGES3, PTPN14, PTPRJ, PUS7, PYGB, QSER1, RAB10, RAB2A, RAB40B, RABEP1,
RB1CC1, RBBP6, RBFOX3, RBM15, RBM25, RCC1L, RGS20, RHOF, RIMKLB, RNF10, RNF111, RNF19A, RNF38, RPL11, RPL13A, RPL15, RPL18, RPL28, RPL30, RPL37A, RPL4, RPL8, RPLP0, RPLP1, RPS17,
RPS18, RPS19, RPS23, RPS3, RPS5, RPS6, RPS7, RPS8, RPS9, RRP7A, RSL1D1, RYBP, S100A4, S1PR3, SBF2, SDC1, SDF4, SEC31A, SELENOI, SEPTIN9, SERPINE1, SETD5, SFPQ, SH3KBP1, SHOC2,
SLC3A2, SLC46A1, SLC5A11, SLC7A5, SLC7A7, SMAD3, SMC4, SMIM14, SMIM44, SMURF1, SMYD3, SNRPD3, SNX27, SOS1, SPATS2L, SPIDR, SPNS1, SRBD1, SREBF2, SRGAP1, SRRM2, SSBP2, STAM2, STAT3, STAU1,
STIP1, STRN3, STX16, SUCLA2, SVIL, SYNE2, TACC3, TAF4B, TBC1D14, TBCD, TBL1X, TCP11L1, TCTN3, TEAD1, TECR, TESC, TGFBI, TLN1, TM4SF1, TM4SF20, TM4SF4, TMED3, TMEM120B, TMEM131, TMEM164,
TMF1, TMOD3, TOB1, TOP2A, TOP3A, TRAPPC9, TRIM24, TRPM7, TTC17, TTLL10, TUBGCP2, TUFM, TXNL1, TXNRD1, UBAP1, UBE2E2, UBE2H, UBE3C, UBR3, UBR5, USO1, USP32, USP54, USP9X, UTP14C,
VAPB, VCP, VEZT, VPS13A, VPS13B, WAPL, WARS1, WASHC3, WIPF2, WWC1, XBP1, XPO7, XRCC6, YES1, ZFHX3, ZMIZ1, ZMYND8, ZNF277, ZNF281, ZNF431, ZNF652, ZSWIM6, ZSWIM8

Down-regulated or lower (499):
RERE, DNAJC2, ZNF609, ZRANB2, SPRED2, TMTC2, EPS8, FOXP1, SERTAD2, S100PBP, NHSL1, PCNX4, ABL1, ITSN2, SMURF2, IMMT, VRK2, COL27A1, RAI14, NCEH1, RHEB, NLN, TMEM245, DGKD, COX5A,
DTNB, RAP1A, KIF13A, MAP1B, UBE2D2, MORF4L1, PLEC, GYS1, TTBK2, FTL, TAOK3, SHTN1, DPY19L3, SF3B1, THRAP3, ADGRE5, PDE7B, RAD51B, CREM, GLI2, ERC2, TACC2, PTPN2, HUWE1, TRIO,
MAST4, EPB41L1, CAMK2G, RASAL2, RBM6, RBM23, SNX14, TCF12, EPAS1, LGALS12, PTPRF, AP3B1, VDAC2, VPS54, LDLR, POLR1A, VIRMA, PPP1CA, EML4, TOR1AIP2, GAPDH, PSMB2, TCF25, BCAR3, DMXL1,
SEC11A, PIK3CB, TPCN1, SENP6, ITGAV, PDXDC1, UBE2K, VMP1, RIN2, NCOA3, FAM120B, PPP4R3A, FKBP3, CCSER2, JARID2, LAMA5, AOPEP, BCL2L1, PDS5A, FAM168A, PLCB4, PLA2G4A, PAQR5, EIF1, CAMK1D,
SPTBN1, PMM2, TUT7, FGB, PRKCE, CEP89, PLAUR, RFX2, SRSF7, TOP6BL, MCTP1, HSF1, SYT1, SUMF2, LIMCH1, TTL, CNST, FBXL20, BLVRA, FRS2, PLCB1, TRAPPC12, NR1D2, CP, WDR70,
RNF34, NRG1, SQSTM1, ABI2, FOSL1, TNFRSF1A, UBAP2, PHYKPL, RAB11FIP1, LMAN2, RBPMS, EVA1C, SUSD1, RRP12, EIF4G3, NEBL, ITFG1, R3HDM2, FGFR1, ACTN1, SMYD2, PDLIM5, NEDD4, PPP2R2A, ZCCHC7,
YTHDF3, FARP2, GPX2, CAB39, PRDX1, URI1, VPS53, FAF2, LITAF, MFHAS1, NCAPD2, DLGAP3, SLMAP, YBX3, ID1, LMAN2L, TCEA1, CYP24A1, MGAT5, HERC2, CDC42BPA, PRKCSH, LUC7L, SLC6A6, ETF1,
TACC1, RNF13, MCU, NRAS, ERP44, RPAP2, PLD3, CLTA, SLC39A11, CNTNAP3B, THRB, KYNU, EHBP1, FBXL7, WIPF1, FNDC3B, RARRES1, PITPNC1, FN1, ANXA2, ARHGAP26, VIM, UBASH3B, RPN1, OPA3,
TUBGCP5, MTFMT, NR4A1, LRP8, DCAF6, NF1, PRKD1, PANK3, AGFG1, LGMN, UBE2Z, PM20D1, PLCH1, MDN1, SIRT1, CHD8, SMG6, PSMD14, PNPT1, AGR2, SLC25A43, IGF2BP3, INTS2, TMEM41B, ATP9A,
SEPTIN10, KRT81, RAB31, XIAP, SSH2, ARHGEF28, AP2B1, STXBP5, RBMS2, FAM13B, GALNT10, ATAD2B, MCM8, RNF43, ADNP, NFIA, PLEKHA5, EXT1, TP63, DPY30, NCOA7, CDYL, YIPF4, XRCC5, ROBO1,
GNPDA1, RPL23, HM13, ATXN7L1, DSCAML1, SYNJ2, BICDL1, LPGAT1, BMPR2, FAM107B, SETBP1, ZNF148, UNC5D, USP14, ITGA3, WASHC4, CEP192, RAD18, TMEM248, CACNA1D, RPS16, RRAS2, MKLN1, RBMX, DENND4A,
NIPSNAP2, SEMA3C, BPTF, GPC6, PRELID2, PCED1B, CRACD, NTN4, VCL, AKT3, TAB2, ABR, SYAP1, TMCC1, CATSPERB, ATP11A, HECTD4, ERC1, HOOK3, FCGBP, CAPNS1, CYRIB, GPRC5C, GATAD2B, ZBTB20,
ATP11B, FAM135A, RPL31, FOCAD, ATXN1, RAB3GAP2, FARS2, DOCK1, PHIP, DGKG, MGST3, PPIB, SLC25A2, BICD1, ETNK1, SEZ6L2, TNS3, LRRFIP1, TRIP12, HIBADH, MAP3K3, GON4L, PECR, EVL, ACAD10,
SFMBT2, NPAS2, AKR1C3, YEATS2, TGFB1, DNM1, NVL, STK39, PPP6R2, PHF20L1, PPARG, P4HB, SLX4IP, NUP160, TNPO1, MAPKAP1, ELMO1, MPZ, BICC1, JMJD1C, NT5C2, SIPA1L3, BAIAP2L1, ENO1, RSL24D1,
POC1B, SLC38A10, ABCC4, RBL1, IRS2, LYRM4, CYB5B, VASP, ZZZ3, SANBR, APP, BCAS4, SPRED1, ZNF704, PANK2, CADM1, DPP8, MARCKS, PTK2, SINHCAF, LRP10, SNX6, ZNF644, CEBPZ, G3BP2,
FGA, RPL35, MON2, ATP8B1, CD44, RAPH1, ANO6, ESCO1, ENAH, CTNNA1, CSPP1, RORA, FUS, SLC7A11, SHANK2, ZSWIM5, TAC4, LARP4B, LRMDA, B3GALNT2, MTHFD1L, SND1, URB1, ATP5F1C, ITCH,
WASF2, PGK1, LAMB1, RPS14, PAPSS2, AGAP1, PACSIN2, ALDH3A1, LDLRAD4, BCAP31, DROSHA, NUFIP2, RAP1B, FMNL2, LRRK2, WWTR1, DBF4B, GNAI1, CNIH4, LLGL2, KIF18B, EIF3K, PATJ, UBL4A, TFPI,
TGOLN2, BMPR1B, CYSTM1, OLA1, TNRC6B, DCUN1D4, GRAMD1A, KRIT1, ZNF207, PCSK5, PCNA, CLDN2, CRK, NBAS, LRBA, TP53, PLEKHH2, SLC23A1, FKBP5, ZNF638, MRPS34, PRKAR2A, YWHAQ, TJP1, TRAP1,
NFATC2IP, DNAJC5, RBMS1, MYO1B, NFAT5, ABCC3, STAT6, CNNM1, POTEF, TGIF1, HPCAL1, ATP11C, ANKFY1, MED13L, IDE, SLC25A37, HIP1, APPBP2, SPICE1, CCDC88A, RHPN2, DOCK5, PLS1, ABL2, MISP,
TSPAN14, MLLT3, GPCPD1, PRKAA1, MGLL, LPP, THSD4, FAM222B, NOSTRIN, PITPNA, WDFY3, PCDH9, KDM3B, PDE8A, THSD7A, PBRM1, GABRB3, SF3B3, CCND3, TARS1, CSGALNACT1, TRIM44, TMEM230, RABGAP1L

Gene list: A549 THALIDOMIDE 10UM 24H
